# Oligomeric Aβ1-42 Antigen Presentation GSE136789 3

Organism: Mus musculus
Source: Enrichr library RNAseq Automatic GEO Signatures Mouse
Set type: genes differentially expressed between conditions of a GEO RNA-seq study

Up-regulated or higher (250):
P2rx5, Cd82, Ero1a, Serpinb2, Hmox1, Ddit3, Sema4a, Il12b, Il1a, Arl4c, Ppfibp2, Ntng2, Nfkbie, Jak2, Ly6i, Atrnl1, Gclc, Mmp9, Pla2g7, Gbp3, Sod2, Thbs1, Slco3a1, Acp3, Gbp5,
Trem1, Pcdh7, Il4ra, Ca13, Acsl1, Cav1, Mt2, Zc3h12c, Ccl22, Fpr2, Emc7, Ptgs2, Gpr68, B2m, Icam1, Nfkbib, Cck, Ripk2, Osbpl3, Serpinb9, Pdpn, Serpine2, Itga5, Eno1, Gm16867, Bnip3,
Abca1, Socs3, Fcgr2b, Tspoap1, Ampd3, Bcl2a1d, Chi3l1, Gbp2, Procr, Prdx5, Ccr1, Upp1, Serpinb8, Dcstamp, Tnfrsf1b, Ccl5, Lcn2, H2-Q6, Dennd4a, Hilpda, Sqstm1, Runx3, Ccnd2, Ifi205, Nfkb2,
Dennd11, Sdc1, Aoah, Il1b, Map4k4, Tgfbi, Hp, Smim3, Btg1, Ca2, Jag1, Cxcl16, Orm1, Ggta1, Tnf, Myo1b, Cfb, Ccl17, Aga, Smpdl3b, Cxcl1, Srgn, Tlr2, Ell2, Slc3a2,
Cd274, Lmo4, Atf5, H2-Q4, Olr1, Cxcl2, Mmp14, Samsn1, Sdc4, Irf4, Cd1d1, Nlrp3, Gstm2, Clec4e, Txnrd1, Mapkapk2, Ehd1, Vegfa, Itga1, Apol7c, Slpi, Pbxip1, Notch1, Abcb1a, Dusp16,
Mmp19, Csf2rb, Mllt6, Ebi3, Fpr1, St3gal1, Mmp13, Serpinb9b, Grina, Pon3, Mif, Flnb, Hk2, Ccl3, Cd38, Saa3, Agrn, Coxfa4l3, Plet1, Spint1, Fscn1, Il21r, Sra1, Mcoln2, Cd14,
Dnajc1, Tnfaip2, Spata13, Nupr1, Birc3, Syt7, Dusp4, Clmp, Cldnd1, Ifitm1, Met, Tma16, Rabgap1l, Gde1, H2-Q7, Palld, Pde4b, Gpr55, H2-D1, Stx11, Cflar, Tarm1, Mfap3l, Zc3h12a, Mmp10,
Kdm4a, Irak3, Nos2, Tmem62, Slco4a1, Traf1, P4ha1, Vnn3, Cx3cl1, Slc31a2, Marcksl1, Aqp9, Osgin2, Pfkl, Gpc1, Pvr, Flrt3, Plk2, Sema7a, Inhba, Gpr132, Qsox1, Creb5, Smox, C3,
Itgal, Ptges, Abcc4, Cd200, Nfkbia, Slc25a37, Cyp1b1, Tnfaip3, Slc2a1, Gbp6, Fmnl2, Plpp3, Rnf19b, Slc7a2, Uchl1, Ddit4, Slamf6, Clec4a1, H2-M2, Arl5c, Mmp25, Casp4, H2-K1, Il2ra, Cxcl3,
Lrpap1, Filip1l, Tiparp, Slc7a11, Rab11fip1, Nqo1, Nfkbiz, Acod1, Malt1, Slc16a3, Penk, Tnfrsf9, Gsap, St8sia4, Lox, Ahr, Cst7, Nfe2l1, Alas1, Bcl2a1a, Mmp8, Col15a1, Ccr7, Scimp

Down-regulated or lower (250):
Abhd12, Actb, Actg1, Add3, Aldh2, Alox5ap, Anln, Anxa3, Anxa4, Ap3d1, Apobec1, Apoe, Arhgap18, Arhgap19, Arhgef7, Arrdc3, Asf1b, Atad2, Atp6v0a1, Atp6v1b2, BC005537, Bex1, Birc5, Bltp2, Bub1,
Bub1b, C1qb, C1qc, C3ar1, Camk1, Card11, Cbx5, Ccl2, Ccl6, Ccna2, Ccnb1, Ccnd1, Ccne2, Cd300a, Cd300lb, Cd300ld3, Cd300lf, Cd5l, Cd9, Cd93, Cdc25b, Cdca3, Cdk1, Cenpa, Cenpe,
Cerk, Cfp, Chil3, Ckb, Clec12a, Clta, Coro1c, Cotl1, Csrp1, Ctsb, Ctsd, Daglb, Dck, Dhrs3, Dnajc9, Dnmt3a, Dock2, Dusp3, Eef1a1, Ehd4, Emp1, Epas1, Ephx1, Esyt1, Evl,
Fabp4, Fabp5, Fcgr4, Fcrl2, Fen1, Fnip2, Frmd4b, Gas6, Gask1b, Gm10123, Gm10275, GM14548, Gmnn, Gnas, Gnpda1, Gpd1l, Gpr137b, Gpx1, Gpx3, Gsn, Gusb, Gyg1, H2az1, Hacd4, Hebp1,
Hfe, Hip1, Hmgb2, Hmmr, Hpgds, Hsd17b4, Idh2, Ifngr1, Igf1, Iqgap2, Itga6, Itm2b, Jpt2, Kctd12, Kctd12b, Kif20a, Mpp1, Kif23, Kpna2, Lair1, Lamp1, Lgals1, Lgmn, Lig1, Lipa,
Lmo2, Lyz2, Mafb, Mamdc2, Man2b1, Mbnl1, Mcm2, Mcm3, Mcm4, Mcm5, Mcm6, Mcm7, Mcoln3, Mertk, Mfge8, Mgll, Mgst3, Mki67, Mocos, Mrc1, Mtss1, Mxd4, Myof, Naaa, Nap1l1,
Ncapd2, Ncapg2, Nceh1, Ncoa4, Nes, Ear2, Nusap1, Nxpe5, Otulinl, Oxct1, Pclaf, Pcna, Pdxk, Perp, Pgap1, Phka2, Phlda3, Pla2g15, Pld4, Plin2, Pltp, Plxnc1, Pparg, Prc1, Pros1,
Cap1, Prune2, Tep1, Ptma, Tns1, Rab3il1, Racgap1, Rap2b, Rasa3, Rasgef1b, Reps2, Rgs10, Rnf144b, Rnf150, Rpa1, Rpl10, Rpl10a-ps1, Rpl3, Rrm1, Rrm2, S100a1, Sash1, Sat1, Cd36, Sdc3,
Sdcbp, Selenop, Serpinb6a, Sesn1, Spp1, Siglec1, Siglecf, Slamf9, Slc12a7, Slc37a2, Slc39a10, Slc43a2, Slc45a4, Slc6a6, Lat2, Smc2, Smpdl3a, Snx2, Snx5, Sort1, Steap3, Stmn1, Sulf2, Syngr1, Tacc3,
Tbxas1, Tceal9, Tgfbr2, Timp2, Tlr8, Tmem106a, Tmem273, Tmpo, Tnfrsf11a, Tnfsf13, Top2a, Tpcn1, Tpx2, Tspan14, Tuba1b, Tubb2a, Tubb5, Tyrobp, Ube2c, Ucp2, Uhrf1, Vim, Wdr1, Wdr41, Zranb3

Study: GSE136789
